# (-)-MK-801-5003

Organism: Homo sapiens
Source: Harmonizome dataset CMAP Signatures of Differentially Expressed Genes for Small Molecules
Set type: small molecule perturbation
Association: gene-small molecule associations by differential expression of gene following small molecule perturbation
Measurement: gene expression by microarray

Increased expression (100):
TTLL1 TPMT VN1R1 INPP5B DMRT1 CFAP45 SEMA4D OAS2 PIP5K1A TRIO VAC14 DNAJC16 TENT5C STEAP4 MMP3 BHLHE40 SCN10A ARNT SLC24A1 NOX5 INHBA DDX3X KRT24 MMP13 MAP2K7
EYA3 PKD1L1-AS1 EMID1 AK1 HMOX1 FGF13 RGS20 GLB1L FGF18 IRF8 TRPM2 C6 SVIL TESC PTPRR AGAP2 SPOCK2 BTG2 QTGAL APOL6 LIME1 FCAR ERN1 TMEM176A SNHG14
CD58 H6PD CHRNB2 CCN2 PTPN21 PRB1 CCL27 ADAM2 IFNA17 CASP2 RNF126P1 TRD MOCS1 AKT3 NUDT7 TAF7L RAD23B BAX CRYBB2P1 CYP2E1 MYOD1 ATP6V1D MRPL41 DUSP13B S100B
ICOSLG PDCD2 ADGRA2 EPHB2 ING1 TTC38 SMG7 LMF2 FBN1 NKX6-1 GEM KCNN1 ERG28 SFRP5 GK HPX PPIL2 VNN2 DNAJB5 FCGR2C ADCY2 IFI6 RASAL2 VEGFB CEACAM7

Decreased expression (100):
MXD3, PITX2, GIT1, ZNF492, TSPYL2, SIRAL2, MBTD1, MOSPD3, PLEKHB1, PTK6, EFNA3, STRN4, LRCH1, ZSCAN31, ABHD18, TMA16, CYP1A1, SPRY2, CIDEB, AIRIM, TMEM62, ATP11B, NBEAL2, KLC2, GCHFR,
SLC25A23, SCRN3, ZNF34, CNPY3, APIP, LRRC49, GALK1, PTPN14, SLC68A1, NEO1, RTL8A, RPGR, ACSL4, BAG4, POMT2, CHRM3, SLC12A9, DGKD, ZBTB48, RPS6KA1, ZNF767P, SRD5A3, N4BP3, CDC37, POLR3D,
ACTR3B, ZFP30, DNAJB2, ZNF668, POLR1HASP, ZNF286A, NME5, SRPX, SKA1, SLC9A2, TESK1, LRFN4, TRAF2, SIK1, SPRYD7, CYP27B1, SNORA21, TRAPPC14, APOBEC3B, CHST12, RAPGEFL1, PYCR3, LMBR1L, IRAK4, DNAL4,
GLS2, CLSPN, FAM86C1P, LRP3, VCPIP1, TAF15, ZNF350, PHC1, SLC25A21, FOXC1, GMPPA, PGPEP1, GSTM2, CEBPA, PHGDH, RPGRIP1L, COL9A2, MUL1, MGC12488, ZNF74, APBB3, UCKL1, TMEM132A, DCPS, TMEM134
